Set: LARS2
Organism: Homo sapiens
Source: Harmonizome dataset CM4AI KOLF21J CRISPRi Gene Perturbation Atlas
Set type: gene perturbation
Association: gene-gene perturbation associations by differential expression of gene A following perturbation of gene B
Measurement: gene expression by RNA-seq
leucyl-tRNA synthetase 2, mitochondrial. This gene encodes a class 1 aminoacyl-tRNA synthetase, mitochondrial leucyl-tRNA synthetase. Each of the twenty aminoacyl-tRNA synthetases catalyzes the aminoacylation of a specific tRNA or tRNA isoaccepting family with the cognate amino acid. [provided by RefSeq, Jul 2008] (NCBI Entrez Gene Database, 23395)

Increased expression (280):
HLX, YPEL4, SNAI2, SLC15A5, TBC1D3L, APOBEC3H, SLC22A13, PRB1, KCNF1, CDCP2, DES, C1QTNF2, OR2A12, TMCO2, GABRG1, SLC22A9, RGPD3, NFILZ, SOSTDC1, CFAP107, LRRC61, BCL2L15, OPTC, KCNE4, DPPA3,
CTXND1, LOC128125816, HBZ, NPPB, TAS2R3, SLC22A14, CX3CL1, TMEM176B, TNFRSF6B, WT1, FABP1, NDRG1, XPNPEP2, NANOS3, TMEM212, CELA1, OR52A5, LILRA6, PAX9, PARP3, COBL, PDE6C, PARP10, MAGEA2, SHCBP1L,
ADAD2, C9orf152, TAL2, SLC39A5, RFPL3, TRPV5, CYP4F12, TPSD1, TNFSF13, OPRL1, DCAF4L2, PRODH2, SLC35G5, DGAT2L6, SSTR1, SOX18, CSTL1, UBA7, GDNF, PCDH8, SPATA31G1, HAO2, DDC, PTH1R, TYROBP,
LOC122394732, RCVRN, RHCG, RD3, SPATA31C2, ABCA9, CSF2, IRAG2, SQOR, GMCL2, ACKR5, CIMIP2A, OR2I1, PRRT1B, OR52P1, AKAIN1, H2BW1, ATP5MGL, CCN6, TOMT, TMEM275, UGT2A1, LTF, ABCB11, OR8D4,
MAGEB6, MAGEB2, CLDN9, CCR7, CCDC17, IFIT2, NKX2-4, SECTM1, ELAVL4, PVRIG, FCER2, CD79A, TMEM235, LGSN, GPR84, PNPLA1, OPN5, MTMR11, ATP2B3, CDKN2A, GJD4, ZNF257, ESR1, AWAT1, FPR3,
FABP12, CERKL, KAZALD1, HHIPL2, NPAS4, F2RL2, PTCRA, SYTL4, DMRTC1, SLC6A13, NPHS2, IFNK, C2CD4B, XCR1, PF4V1, TAS2R46, ANGPTL5, PCDHGA2, CHRM4, POTEF, SP100, ZNF541, GP2, SLC13A2, SEMG1,
SERPINB11, OR9A2, APOH, GLOD5, STAB1, CDHR4, ACSM5, FZD1, TIGD6, MC5R, C5AR2, NUTM2D, EVPLL, SERPINC1, FXYD3, PLCD4, IL9R, TG, FAM161B, NIPAL4, ITGAD, THEMIS, ANKRD53, ITIH1, PGR,
F13B, OTOP2, LGALS4, ERVV-1, S100A3, SOST, IL17F, OR14A2, MAGEC3, P2RY13, KCNN4, MS4A1, F2, IL19, CHI3L1, ANKK1, KISS1, DRGX, HK3, TMEM31, SMCO2, KLF6, PCDHB14, KCNIP4, SLC33A1,
NHSL1, SHFL, CYB5R5, GOPC, SLC6A8, ANKRD29, PACRGL, BST2, ZNF2, PTBP1, SLC38A7, POGZ, CFAP68, TMEM120B, CMTM2, ANKRD33, BTBD19, OXT, SOHLH2, FKBP14, TPRG1L, SPRED1, PIM1, ZBTB46, SLC35H1,
ALOX15, FBLN5, GRM4, EEFSEC, EEF1B2, TSC1, HAS1, IFT122, ANAPC10, ZNF664-RFLNA, SEPTIN3, RBM47, KIFC1, MAP4K5, NEK3, CARM1, CHST10, GNAT2, LSMEM1, H4C1, DYDC1, IGSF10, PGAP6, ALKAL1, UBE2L5,
CCDC154, SHC2, IL17D, C9orf43, KDM2A, BPTF, AAGAB, TNIP2, C1R, RIF1, NIPAL3, ZNF681, ACOT7, PPFIBP2, CEP131, C1S, PIAS3, CFL2, CHCHD3, LMOD1, IRS4, MX1, CUL7, GARNL3, TMT1B,
ZSCAN32, GGA1, ARID5A, RHOH, BMPR1A

Decreased expression (118):
- FRMPD2 (FERM and PDZ domain containing 2)
- ELMOD1 (ELMO domain containing 1)
- IL4I1 (interleukin 4 induced 1)
- CIITA (class II major histocompatibility complex transactivator)
- CLDN5 (claudin 5)
- AGT (angiotensinogen)
- IL21R (interleukin 21 receptor)
- CAMK2A (calcium/calmodulin dependent protein kinase II alpha)
- DCAF12L1 (DDB1 and CUL4 associated factor 12 like 1)
- FAM90A1 (family with sequence similarity 90 member A1)
- CEBPA (CCAAT enhancer binding protein alpha)
- CES3 (carboxylesterase 3)
- RSAD2 (radical S-adenosyl methionine domain containing 2)
- ANGPTL7 (angiopoietin like 7)
- CD96 (CD96 molecule)
- TGM1 (transglutaminase 1)
- WDR88 (WD repeat domain 88)
- LARS2 (leucyl-tRNA synthetase 2, mitochondrial)
- OLFML1 (olfactomedin like 1)
- B3GNT8 (UDP-GlcNAc:betaGal beta-1,3-N-acetylglucosaminyltransferase 8)
- FAM240C (family with sequence similarity 240 member C)
- NPM2 (nucleophosmin/nucleoplasmin 2)
- CALY (calcyon neuron specific vesicular protein)
- NSMCE4A (NSE4A component of SMC5/6 complex)
- LILRB3 (leukocyte immunoglobulin like receptor B3)
- PTPN22 (protein tyrosine phosphatase non-receptor type 22)
- ACSL5 (acyl-CoA synthetase long chain family member 5)
- FBXO40 (F-box protein 40)
- CRX (cone-rod homeobox)
- CDH10 (cadherin 10)
- OVOL3 (ovo like zinc finger 3)
- NMUR1 (neuromedin U receptor 1)
- LMOD3 (leiomodin 3)
- ACP3 (acid phosphatase 3)
- SEC24C (SEC24 homolog C, COPII component)
- SFPQ (splicing factor proline and glutamine rich)
- DNAH12 (dynein axonemal heavy chain 12)
- ZFP3 (ZFP3 zinc finger protein)
- TERF1 (telomeric repeat binding factor 1)
- SMARCA1 (SNF2 related chromatin remodeling ATPase 1)
- MRPS18B (mitochondrial ribosomal protein S18B)
- HNRNPR (heterogeneous nuclear ribonucleoprotein R)
- PXDN (peroxidasin)
- CERK (ceramide kinase)
- ZNF438 (zinc finger protein 438)
- GPKOW (G-patch domain and KOW motifs)
- PTPN6 (protein tyrosine phosphatase non-receptor type 6)
- CYP27C1 (cytochrome P450 family 27 subfamily C member 1)
- TMEM81 (transmembrane protein 81)
- BRWD3 (bromodomain and WD repeat domain containing 3)
- GK5 (glycerol kinase 5)
- NEXN (nexilin F-actin binding protein)
- TCF20 (transcription factor 20)
- INPP5A (inositol polyphosphate-5-phosphatase A)
- MED8 (mediator complex subunit 8)
- PCDHA13 (protocadherin alpha 13)
- ACTRT3 (actin related protein T3)
- DERL2 (derlin 2)
- COX17 (cytochrome c oxidase copper chaperone COX17)
- GBF1 (golgi brefeldin A resistant guanine nucleotide exchange factor 1)
- TBC1D14 (TBC1 domain family member 14)
- PNKP (polynucleotide kinase 3'-phosphatase)
- CENPI (centromere protein I)
- FANCL (FA complementation group L)
- COL24A1 (collagen type XXIV alpha 1 chain)
- BPGM (bisphosphoglycerate mutase)
- MMP28 (matrix metallopeptidase 28)
- NDUFA8 (NADH:ubiquinone oxidoreductase subunit A8)
- NCK1 (NCK adaptor protein 1)
- PABPC1L (poly(A) binding protein cytoplasmic 1 like)
- DLEC1 (DLEC1 cilia and flagella associated protein)
- ASAP2 (ArfGAP with SH3 domain, ankyrin repeat and PH domain 2)
- ZNF442 (zinc finger protein 442)
- PQBP1 (polyglutamine binding protein 1)
- PPM1G (protein phosphatase, Mg2+/Mn2+ dependent 1G)
- ELOVL6 (ELOVL fatty acid elongase 6)
- UBE2G1 (ubiquitin conjugating enzyme E2 G1)
- EMG1 (EMG1 N1-specific pseudouridine methyltransferase)
- ATP8A2 (ATPase phospholipid transporting 8A2)
- CDH12 (cadherin 12)
- EPAS1 (endothelial PAS domain protein 1)
- LRRC55 (leucine rich repeat containing 55)
- NFKBIL1 (NFKB inhibitor like 1)
- CCNE1 (cyclin E1)
- ZCCHC18 (zinc finger CCHC-type containing 18)
- RASD1 (ras related dexamethasone induced 1)
- LOC114841035 (uncharacterized LOC114841035)
- TCEANC (transcription elongation factor A N-terminal and central domain containing)
- KIF12 (kinesin family member 12)
- MOB2 (MOB kinase activator 2)
- DNAL4 (dynein axonemal light chain 4)
- NECAB1 (N-terminal EF-hand calcium binding protein 1)
- MTHFS (methenyltetrahydrofolate synthetase)
- HAUS6 (HAUS augmin like complex subunit 6)
- HSPA14 (heat shock protein family A (Hsp70) member 14)
- DYNLL1 (dynein light chain LC8-type 1)
- PPP2R5E (protein phosphatase 2 regulatory subunit B'epsilon)
- C5orf58 (chromosome 5 open reading frame 58)
- ZC3H13 (zinc finger CCCH-type containing 13)
- ZNF718 (zinc finger protein 718)
- GOLGA7 (golgin A7)
- AP5M1 (adaptor related protein complex 5 subunit mu 1)
- CMYA5 (cardiomyopathy associated 5)
- CALM2 (calmodulin 2)
- KCNH2 (potassium voltage-gated channel subfamily H member 2)
- MPPE1 (metallophosphoesterase 1)
- CELSR3 (cadherin EGF LAG seven-pass G-type receptor 3)
- SLC1A1 (solute carrier family 1 member 1)
- CLN6 (CLN6 transmembrane ER protein)
- CHKB (choline kinase beta)
- LSS (lanosterol synthase)
- SRCAP (Snf2 related CREBBP activator protein)
- OIP5 (Opa interacting protein 5)
- BTBD3 (BTB domain containing 3)
- MAFF (MAF bZIP transcription factor F)
- CUL1 (cullin 1)
- B3GNT5 (UDP-GlcNAc:betaGal beta-1,3-N-acetylglucosaminyltransferase 5)
- TEX9 (testis expressed 9)
